Organism: Homo sapiens
Source: Enrichr library LINCS L1000 CRISPR KO Consensus Sigs
Set type: genes differentially expressed after knockdown, knockout, mutation or overexpression of the named gene
Resource: https://maayanlab.cloud/sigcom-lincs/#/Download

Up-regulated or higher (246):
ITGB3, S100P, ORC4, BMP4, CCL4, TSPYL5, LIPG, AP2B1, NAV3, CCNL2, LHFPL6, CCNE1, YKT6, CCN2, NTRK2, PAICS, SFRP1, DLX2, ASCL1, SLC12A2, PCCB, CEBPG, PEG3, SC5D, PROM1,
NCAPG, COBLL1, AGTR1, CCNF, REG1B, NHP2, KLK7, TRAF4, CST6, SVIL, PTGER4, ANXA3, XK, NADK, LOX, PSAT1, RHOBTB3, FOSL2, ABHD5, SHCBP1, SNCA, ZMAT3, SLC19A2, AKR7A2, TICAM1,
CXADR, TXLNA, KLK10, EHD1, CCNG1, SCAND1, CD7, SLC25A15, SKA1, DDX10, GTPBP8, RND3, TGFBR2, KDM3A, RNF167, BCL2L1, DUSP2, IL17RB, YIF1A, RELN, SLC24A3, FERMT2, NR2F2, VCL, BSPRY,
CTTN, PF4, SLC39A4, FIS1, YAP1, RSL1D1, CPNE1, INPP4B, SCUBE2, EEF1A2, IDE, AHSP, PBK, PDAP1, KLK6, AMOTL2, CENPE, BIRC2, GSTM3, SELL, CHAC1, IRX5, PLK1, ADGRE5, THBS1,
TJP2, ARPP19, TMEM126B, CCNE2, NOP16, ASNS, SLC25A37, TBXA2R, PIP5K1B, AREG, TM4SF1, ISG15, SIAH2, TAL1, DACH1, HEPH, STC2, MAGEA6, NUP85, PTX3, PDHX, EPB41L4B, FKBP14, MXI1, MYH10,
IMPDH2, NOLC1, GDF15, NCBP2, TYRP1, GPM6A, ANK2, ZNF185, LDLR, NPY1R, RHOB, MKI67, SLC7A6, CCL20, AKAP12, ACP1, ID3, TLR4, ILK, SORD, CAST, DHRS2, LBH, CHORDC1, MAGEA3,
PRAME, PRMT1, PRKACB, CXCL3, PPBP, IFIT1, GYG1, CXCL12, UBE2S, ACAT2, DHCR7, HSPA4L, RGS4, NUTF2, CEP55, CTH, EIF5A, BMP6, CCNA2, ARMCX2, CARMIL1, SLC35A3, PPP2R3C, WWC1, NPM3,
FLNA, U2SURP, CLIC3, TMED5, MSMO1, SPAG1, SPDL1, TMEM63A, DDT, ABLIM1, SDF2L1, SLCO1B3, PSMG1, CCNH, TFRC, PTGER3, PKIG, CXCL1, GPSM2, AZU1, ALAS2, ITSN1, GPI, SERPINB2, CALB1,
CRYAB, NDC1, CPOX, ALCAM, ITPRID2, PTP4A1, MAPKAPK3, PLAGL1, UCP2, SYBU, FXYD3, DENND1A, GPRC5A, NR1H2, ZNF593, ID1, CALD1, SIGMAR1, DENND2D, F2RL1, CHI3L2, POLR1E, BOP1, STAT1, HIGD1A,
KLHL21, CITED2, UBIAD1, SNX11, MMP3, ADGRA3, CDR2L, OLFM4, DCT, HBD, TACSTD2, EPCAM, RAB11FIP1, AHCY, MFN1, PFN2, TSC22D2, TIMM9, PRDX2, MAD2L1, TOR4A

Down-regulated or lower (249):
S100A8, PXMP2, AKR1C2, IDO1, CSRNP2, GALC, FKBP11, TIMELESS, TNS3, PHYH, HP, OS9, EXT1, AMACR, WASHC3, SPINK1, SOX9, METAP2, C1R, IFT81, ARF3, TUBB6, ENTPD3, RBM8A, PAFAH1B1,
CSAD, AIM2, CLEC2B, TMT1A, GALNT7, ANXA1, R3HDM2, GRB10, TMEM106C, PFKM, TFPI, PLA2G7, TSFM, TMED2, MOXD1, CBX5, XYLT1, TXNRD1, CPE, DIABLO, ELK3, SSH1, IGFBP6, DENND1B, ZMYM3,
BAMBI, ZNF84, GATM, CCDC59, ISCU, PLXNC1, WIF1, IRAK3, CD81, RXYLT1, LTF, AGR2, TBC1D15, APOBEC3G, LETMD1, DCTN2, OLFML2A, CHFR, CA12, BAG3, WSB2, TSPAN13, KRT15, AACS, TAOK3,
S100A10, ATP5F1B, CDK17, GALNT6, RNF34, ERP29, SLC37A4, PTN, GUSB, SULT1C2, ASS1, SSBP2, SIK1, TF, JCHAIN, ATP5MC2, LTA4H, ACVR1B, BCL3, KNTC1, CXCL14, ARHGEF2, CD52, TWF1, CTSZ,
SCAF11, PWP1, PXN, DSP, SNRPF, NANOG, GPNMB, TMPO, ARHGEF40, KRT8, SCGB1D2, DSE, PGAP3, CHI3L1, NR2C1, DENR, UBE3B, ACTR6, CAND1, ATXN2, C4BPA, NUDT11, ALDH3A1, UBE2N, ZMYM2,
DAZAP2, CD63, TM4SF4, GNG11, LEMD3, HEY1, DDX23, LIMA1, NCOR2, EP400, TDG, SCG5, CSTA, NUP107, IMPA2, CFH, TRAFD1, SIX1, RBPJ, SMAGP, ADAM28, MDK, HSPB8, SERPING1, P2RX4,
KRT6A, SPRY1, CERK, WDTC1, OSBPL8, SCGB2A1, HNRNPA1, ATP2A2, SAP18, KRT5, TMEM176A, PFDN5, CKAP4, AKR1B10, HECTD4, CCNI, DEPTOR, SYNRG, NEMP1, POU2AF1, CEACAM6, PRKAB1, ZMIZ1, GALNT12, CYP1B1,
TUBA1A, GAPDH, ANAPC5, MAF, LARP4, SEC14L1, TMBIM6, NUCB2, PIP4K2C, PCBP2, APPBP2, ARPC3, UNG, HSPA1A, GSDMB, GC, MLPH, COPZ1, FTH1, ADGRG2, MME, SPON2, COX6A1, ALDH2, MPHOSPH9,
CFI, EIF2B1, MUC5B, SMARCC2, SLC15A2, KANSL2, RGS1, SETD1B, QPCT, ATG101, DUSP6, CX3CL1, CTSH, KRT14, DRAM1, DNAJB2, RAN, CP, NRCAM, MAP7, KCNMB4, ATF1, WASHC4, PDGFA, TRIAP1,
XPOT, CNOT2, POLR3B, ABCC3, NUP37, TMEM176B, TXNIP, CARD10, MT1M, EPB41L3, SCPEP1, MYL6B, PTPN11, CNPY2, LPL, PSMD9, MAPKAPK5, CPT1A, SPATS2, PAN2, CRYBG1, SLC27A3, SCARB1, MMP9

Gene set: PRKAG1
